Organism: Mus musculus (genes given as human orthologs)
Source: Harmonizome dataset RummaGEO Drug Perturbation Signatures
Set type: drug perturbation
Association: gene-drug perturbation associations by differential expression of gene following drug perturbation
Measurement: gene expression by RNA-seq

Increased expression (56):
MAN1C1, MMP14, ANO6, IL18BP, SERPINA7, RAC2, CAMK2A, UCP2, NCF1, PGM3, CCDC8, SLC24A1, RADX, CD37, SPRYD3, CYRIA, UHRF1, DNAJC12, TPD52, FGL1, FGR, RAB44, SKA1, RBBP8, RHOB,
GAS2L1, MACC1, CSGALNACT1, ADGB, CD300A, AOAH, ISYNA1, SPATA46, JAK3, TMPRSS2, FERMT3, HSPG2, EHBP1L1, RELB, COBL, MORC3, UNG, KLF2, MMP27, ADAM8, IQGAP1, POU2F2, TNFRSF8, CYRIB, SLC11A1,
PRAM1, GRK6, HK1, ITGB2, CYB561, ADAP1

Decreased expression (27):
AADAT, ABCG2, ABCG8, AOX1, CYB5D2, CYP4V2, DNAJC28, DNASE2B, ELOVL3, ENPP5, FTCD, GJA10, HACD1, MTFR1L, NANP, NNT, PARP6, PHYH, PITHD1, PITX3, POLG2, RDM1, RECK, SLC15A5, SLC38A4,
STARD5, TNFRSF25

Set: GSE181959_3_v_0_dextran_mouse
liver strain c57bl/6 control age post natal day 42 vs liver strain c57bl/6 dss age post natal day 42 (RummaGEO, )
Study: GSE181959
Link: https://rummageo.com/term-search?q=GSE181959
